# CPC006 SW948 6H-perhexiline maleate-10.0

Organism: Homo sapiens
Source: Enrichr library LINCS L1000 Chem Pert
Set type: genes differentially expressed after treatment with a drug or compound
Resource: https://clue.io/

Up-regulated or higher (75):
- CEP97 (centrosomal protein 97)
- AASS (aminoadipate-semialdehyde synthase)
- MTMR7 (myotubularin related protein 7)
- DLGAP1 (DLG associated protein 1)
- NEU2 (neuraminidase 2)
- DLGAP4 (DLG associated protein 4)
- APOE (apolipoprotein E)
- ADRA2A (adrenoceptor alpha 2A)
- LGI1 (leucine rich glioma inactivated 1)
- ZNHIT3 (zinc finger HIT-type containing 3)
- GNAT1 (G protein subunit alpha transducin 1)
- GMNN (geminin DNA replication inhibitor)
- UTP14A (UTP14A small subunit processome component)
- ZNF79 (zinc finger protein 79)
- ATP6V0C (ATPase H+ transporting V0 subunit c)
- ADH5 (alcohol dehydrogenase 5 (class III), chi polypeptide)
- P2RY2 (purinergic receptor P2Y2)
- C11orf71 (chromosome 11 open reading frame 71)
- ZNHIT2 (zinc finger HIT-type containing 2)
- CCDC59 (coiled-coil domain containing 59)
- TRIM13 (tripartite motif containing 13)
- CHRDL1 (chordin like 1)
- EHD3 (EH domain containing 3)
- CBFA2T2 (CBFA2/RUNX1 partner transcriptional co-repressor 2)
- NPBWR2 (neuropeptides B and W receptor 2)
- DECR2 (2,4-dienoyl-CoA reductase 2)
- BATF (basic leucine zipper ATF-like transcription factor)
- CD4 (CD4 molecule)
- RBCK1 (RANBP2-type and C3HC4-type zinc finger containing 1)
- TCF12 (transcription factor 12)
- ENTREP3 (endosomal transmembrane epsin interactor 3)
- HSPG2 (heparan sulfate proteoglycan 2)
- ERGIC3 (ERGIC and golgi 3)
- MVB12B (multivesicular body subunit 12B)
- ZNF783 (zinc finger protein 783)
- ASRGL1 (asparaginase and isoaspartyl peptidase 1)
- ZNHIT6 (zinc finger HIT-type containing 6)
- PRCP (prolylcarboxypeptidase)
- NRSN2 (neurensin 2)
- PKP3 (plakophilin 3)
- ATP11A (ATPase phospholipid transporting 11A)
- NRTN (neurturin)
- CMAS (cytidine monophosphate N-acetylneuraminic acid synthetase)
- KDM4A (lysine demethylase 4A)
- CCHCR1 (coiled-coil alpha-helical rod protein 1)
- DSG2 (desmoglein 2)
- CEP72 (centrosomal protein 72)
- CARMIL1 (capping protein regulator and myosin 1 linker 1)
- ZNF787 (zinc finger protein 787)
- TNFRSF11B (TNF receptor superfamily member 11b)
- ERLIN1 (ER lipid raft associated 1)
- ADRA2B (adrenoceptor alpha 2B)
- DICER1 (dicer 1, ribonuclease III)
- PMP22 (peripheral myelin protein 22)
- NOTCH1 (notch receptor 1)
- P2RY14 (purinergic receptor P2Y14)
- NPAS1 (neuronal PAS domain protein 1)
- LAP3 (leucine aminopeptidase 3)
- ATG9A (autophagy related 9A)
- ATP6V0E1 (ATPase H+ transporting V0 subunit e1)
- IL22RA1 (interleukin 22 receptor subunit alpha 1)
- PLCE1 (phospholipase C epsilon 1)
- NAXD (NAD(P)HX dehydratase)
- OR10J1 (olfactory receptor family 10 subfamily J member 1)
- GRIK1 (glutamate ionotropic receptor kainate type subunit 1)
- EP400 (E1A binding protein p400)
- QKI (QKI, KH domain containing RNA binding)
- AP3B1 (adaptor related protein complex 3 subunit beta 1)
- CACYBP (calcyclin binding protein)
- IDH3A (isocitrate dehydrogenase (NAD(+)) 3 catalytic subunit alpha)
- CDHR1 (cadherin related family member 1)
- CTTN (cortactin)
- UBQLN2 (ubiquilin 2)
- COL1A1 (collagen type I alpha 1 chain)
- CD40 (CD40 molecule)

Down-regulated or lower (64):
- ADAMTS2 (ADAM metallopeptidase with thrombospondin type 1 motif 2)
- CAMKK2 (calcium/calmodulin dependent protein kinase kinase 2)
- ESRRA (estrogen related receptor alpha)
- QTMAN (queuosine-tRNA mannosyltransferase)
- BMP1 (bone morphogenetic protein 1)
- CHL1 (cell adhesion molecule L1 like)
- RECK (reversion inducing cysteine rich protein with kazal motifs)
- C1orf56 (chromosome 1 open reading frame 56)
- IQGAP1 (IQ motif containing GTPase activating protein 1)
- VPS72 (vacuolar protein sorting 72 homolog)
- DNAJC1 (DnaJ heat shock protein family (Hsp40) member C1)
- HFE (homeostatic iron regulator)
- ABHD6 (abhydrolase domain containing 6, acylglycerol lipase)
- DOCK2 (dedicator of cytokinesis 2)
- COPB2 (coat protein complex I subunit beta 2)
- POP4 (POP4 ribonuclease P/MRP subunit)
- AQP1 (aquaporin 1 (Colton blood group))
- PRKACA (protein kinase cAMP-activated catalytic subunit alpha)
- ZNF83 (zinc finger protein 83)
- UBE2L6 (ubiquitin conjugating enzyme E2 L6)
- CTSD (cathepsin D)
- EML3 (EMAP like 3)
- CCHCR1 (coiled-coil alpha-helical rod protein 1)
- SMNDC1 (survival motor neuron domain containing 1)
- CENPC (centromere protein C)
- ADAM3A (ADAM metallopeptidase domain 3A (pseudogene))
- SBSPON (somatomedin B and thrombospondin type 1 domain containing)
- ARNT (aryl hydrocarbon receptor nuclear translocator)
- B3GALT4 (beta-1,3-galactosyltransferase 4)
- LMAN1 (lectin, mannose binding 1)
- PYY (peptide YY)
- CADM4 (cell adhesion molecule 4)
- CDKN2D (cyclin dependent kinase inhibitor 2D)
- DPYSL4 (dihydropyrimidinase like 4)
- CCT3 (chaperonin containing TCP1 subunit 3)
- AP3S2 (adaptor related protein complex 3 subunit sigma 2)
- ZNF862 (zinc finger protein 862)
- ZNF821 (zinc finger protein 821)
- AKR1C1 (aldo-keto reductase family 1 member C1)
- ERBB3 (erb-b2 receptor tyrosine kinase 3)
- CCL5 (C-C motif chemokine ligand 5)
- C1GALT1 (core 1 synthase, glycoprotein-N-acetylgalactosamine 3-beta-galactosyltransferase 1)
- CUL3 (cullin 3)
- PTPRK (protein tyrosine phosphatase receptor type K)
- NR4A2 (nuclear receptor subfamily 4 group A member 2)
- EPRS1 (glutamyl-prolyl-tRNA synthetase 1)
- ZMYM2 (zinc finger MYM-type containing 2)
- PPAT (phosphoribosyl pyrophosphate amidotransferase)
- ATXN7L1 (ataxin 7 like 1)
- MACF1 (microtubule actin crosslinking factor 1)
- CIB2 (calcium and integrin binding family member 2)
- EED (embryonic ectoderm development)
- BAD (BCL2 associated agonist of cell death)
- GPRC5B (G protein-coupled receptor class C group 5 member B)
- XBP1 (X-box binding protein 1)
- NRIP1 (nuclear receptor interacting protein 1)
- CLSTN1 (calsyntenin 1)
- BCAT1 (branched chain amino acid transaminase 1)
- DKC1 (dyskerin pseudouridine synthase 1)
- MAPKAPK2 (MAPK activated protein kinase 2)
- RAI14 (retinoic acid induced 14)
- GTSE1 (G2 and S-phase expressed 1)
- FUT6 (fucosyltransferase 6)
- CDC5L (cell division cycle 5 like)
